# Snca KO mouse GSE19534 sample 554

Organism: Mus musculus
Source: Enrichr library Gene Perturbations from GEO
Set type: genes differentially expressed after knockdown, knockout, mutation or overexpression of the named gene
Resource: http://www.ncbi.nlm.nih.gov/geo/

Up-regulated or higher (330):
0610040B10Rik, 1110032F04Rik, 1700058M13Rik, 2010315B03Rik, 2010320M18Rik, 2210008F06Rik, 2410124H12Rik, 2610306M01Rik, 2810013P06Rik, 2810405F17Rik, 2810416G20Rik, 2900009J06Rik, 2900046D03Rik, 3110027N22Rik, 3300002P09Rik, 4930402C16Rik, 4930434J08Rik, 4932441J04Rik, 5330439K02Rik, Grp, 5830428M24Rik, 6530403G13Rik, 6820445E23Rik, 9530056K15Rik, 9930012K11Rik,
A230001M10Rik, A330094K24Rik, A930008B05Rik, A930035D04Rik, AA914427, Aatk, Adam18, Adcy8, Adtrp, AF067063, AI428898, Alas2, Aldh3a1, Alyref2, Anxa4, Apba2, Arhgef19, Asgr1, Asic4, AU022320, AW047481, B3galt2, B3gnt9, Bambi, BB319198,
BC022687, BC068157, Bcdin3d, Bdnf, Bnip5, Bpnt1, Btg2, C1ql3, C79562, Ca4, Cacna1g, Cadps2, Camk1, Casq2, Catspere2, Cbln1, Cbln2, Cckbr, Cd163, Cd34, Cd72, Cdc42ep1, Cdr1os, Chrm3, Cldn23,
Cldn5, Cmbl, Cnih3, Commd3, Cplx3, Cpne9, Crh, Crhbp, Cth, Ctsm, Ctxn3, Cyp2a5, Cyp4f15, D130009B15Rik, D18Ertd169e, D930020B18Rik, D9Ertd596e, Dapk2, Ddx4, Def6, Dhrs11, Dlk2, Dll3, Dlx1, Dlx1as,
Dnaaf11, Dnajb3, Dok5, Dusp18, E330037M01Rik, Efcab7, Efhd2, Efna1, Efr3a, Ehd4, Nbl1, Ephb6, Epop, Etv5, Fabp7, Fezf2, Fgfbp3, Fhod3, Foxp1, Fxyd5, Fxyd7, G530011O06Rik, Gabra6, Gabrg2, Galnt9,
Gatd1, Gatm, Gfra2, Ggcx, Ghdc, Gjb2, GM10083, Gm15247x, Gm15728, Gm15867, Gm15886, Gm17396, Gm17750, Gm19569, Gm19835, Gm20735, Gm38457, Gm4983, Gm5113, Gm6658, Gm7420, Gng2, Gpr15lg, Gpr162, Gpx3,
Grin2c, Ngb, H3c14, H3c15, H4c2, Hba-a2, Hbb-b1, Hbb-b2, Hmx2, Hs3st1, Hs3st2, Htr1f, Hunk, Ier2, Ifi44, Ift70a1, Igfbp2, Igkv6-23, Il34, Ipcef1, Irs4, Irx1, Islr, Kazald1, Kcng4,
Kcnj13, Kcnj3, Khdrbs3, Klf11, Krtap5-2, Lcat, Lcmt2, Lcn8, Ldb2, Lipt2, Litchi, Lix1, LOC100502777, LOC100503888, LOC100505161, LOC102633530, LOC381765, Lrrc38, Lsm2, Mageb16, Magef1, Map10, Mapk11, Mapk13, Medag,
Mex3d, Mkx, Mrgprh, Naglu, Napepld, Ncald, Necab3, Neurod1, Neurod6, Nfic, Nfu1, Nkapl, Nkx2-2, Nlrx1, Nos1ap, Npas2, Npas4, Nptx1, Nr2f1, Nr4a2, Nrn1, Nrn1l, Ntf3, Nup42, Nwd2,
Ocel1, Olfm1, Olig2, Orai3, Osbpl5, Mia, Ovol2, Oxld1, Pamr1, Panct2, Parp16, Pcp2, Pdia4, Pfn1, Pipox, Plekhd1, Ccn3, Pnma1, Pnoc, Ppm1e, Ppp1r14a, Prdm8, Prl8a2, Prorsd1, Prss12,
Ptgds, Ptger2, Ptges3l, Ptpn3, Pycr1, Pym1, Rab5c, Rasl10a, Rasl11a, Rasl11b, Rem1, Rep15, Retsat, Rgl3, Cck, Ripply2, Rprml, Rspo2, Ruvbl1, S1pr5, Satb2, Sdf2l1, Sdhaf1, Sema4c, Septin9,
Serinc2, Sertm1, Shisa6, Siah1b, Slc16a6, Slc17a6, Slc17a7, Slc2a6, Slc67a2, Smad6, Smim45, Snapc2, Snca, Sp3, Spink10, Spint1, Spred3, Ssh3, Stac2, Stox1, Stx1a, Sun5, Tafa1, Tagln3, Tbr1,
Tecta, Tepsin, Tfrc, Ticam1, Tlcd2, Tm4sf5, Tmem163, Tmem178, Tmem247, Tmem97, Tnfrsf21, Tnnt1, Tor4a, Tox, Trhde, Tshz3, Tspan5, Ttc9b, Vip, Vxn, Wfs1, Wnt8b, Zcwpw2, Zfp580, Zfp652os,
Zfp867, Zic1, Zic2, Zic3, Zic5

Down-regulated or lower (270):
Gpr165, Was, Swap70, Itih3, Xlr4b, Abca1, Zfp975, Rnf125, Tmem252, Kif18b, C130057M05Rik, Vwf, 4930529C04Rik, Dgkk, Dnah7b, Stab2, Procr, A930004J17Rik, Dynlrb2, Egr2, Has3, Zfhx4, Tex52, P2ry1, Lrig2,
Prkg1, Egr1, Kcna5, Slc7a11, 2900005J15Rik, 4930592A05Rik, Rorb, 2310076G05Rik, Fastkd5, Zfp985, Kctd9, Agt, Gm7694, Klk1b27, Zfhx3, P2ry6, Sh3rf2, 9430025N12Rik, Arl5b, 5830443J22Rik, Zc3h12c, Tmem212, 5930409G06Rik, AW555355, LOC100505062,
4833423F13Rik, Tspan4, D5Buc30e, Wars2, AI596198, Adam8, Olfml3, Mcub, Zfp189, Gdnf, 5830408B19Rik, Ppp1r3g, Filip1l, Gm20754, Phgdh, H3c4, Ryr3, 9330109K16Rik, Smyd3, Tet2, Marf1, Eif4e3, Mid2, GM20120, Ppip5k1,
D3Ertd711e, Dguok, Gm3556, Nbeal1, Hspa1a, Cnmd, Srp54b, Coq10b, Ppp2r1b, D5Wsu152e, Phlda1, Zfp758, Sgk1, Zfp658, A930013F10Rik, 9530059O14Rik, Tiparp, Tacr1, Swt1, Cxcl13, 2900072G11Rik, 6720477C19Rik, Naa16, Etnppl, Vwa7,
C230014O12Rik, Klf2, Abcc4, Itgam, Apold1, C030011L09Rik, Klf4, Slc5a7, Frmd6, Prdm9, D11Ertd717e, Dpep3, C430003N24Rik, C77805, Col5a2, E030024N20Rik, Chdh, Slc6a4, Gpr158, Rbm3, AI314760, Baz1a, Jph1, Elmo3, AU042410,
Gm19313, Clk1, Mprip, Nr4a1, 0710001D07Rik, GM19586, AI315376, LOC100503146, Hes5, Birc2, Iqcb1, Bcl6, Tubb2a-ps2, Dusp14, B930025B16Rik, Samd9l, AI606473, AY036118, 4930591A17Rik, Mycbp2, Timp1, Glo1, BB086117, Ccnk, D19Ertd409e,
Ttr, Lhx8, 130004C03, Ywhaz, H2-T13, Clec4d, Gvin1, 2810049E08Rik, Prr35, Zbtb40, Ctdsp2, A130012E19Rik, Htr1b, Dnajb1, AA409368, Lcn2, 4933417O13Rik, Isy1, C030005K15Rik, Ttc12, Tcfl5, LOC552904, Dlx6os2, 4633401B06Rik, Irx3,
Pole4, Dysf, Itga6, Bhlhe40, Tafa4, Csta2, Kcnk6, A630081D01Rik, AU019157, Ccdc117, Nid2, Egfl6, Tchhl1, Gm6756, BB211804, Hcar2, H2-Q7, Per2, Kmt2a, Npy2r, 8030445P17Rik, BB031773, Popdc3, Mme, Nr4a3,
Tacr3, Cdh15, Folr1, D5Ertd798e, Slc2a1, Dkk4, 4930524O08Rik, Arnt2, Prr27, Prg4, Dapp1, Dact1, Calcr, Eva1a, Tigd2, Zfp458, 9530029O12Rik, D1Ertd75e, Acer2, Epyc, Irak3, Tia1, 2700022O18RIK, H4c11, BC027231,
Fosl2, Nphs1os, 3300002P13Rik, Alpk1, Slitrk6, Mroh4, Rbm15, Serpina3m, 9130231A04Rik, 3110035C09Rik, 1700013G24Rik, Slco1a4, Pcdh11x, Mpeg1, Haus3, Smpdl3b, Hspa1b, Cbl, Celsr1, Syt10, Zfhx2, Ippk, Rnd3, Sv2c, Flvcr2,
Tent5a, Plce1, 5330431K02Rik, Chia1, Pdk4, Gm16630, 6330412A17Rik, 5330406M23Rik, Peli1, Nostrin, Gm5089, Atp7a, Agrn, Zmym1, A130064L14RIK, 9330118A15Rik, Tnnt2, 9130022E09, Cyp26b1, Pdcd5-ps

Study: GSE19534
